# CPC006 SNUC4 6H-arachidonyl trifluoro-methyl ketone-80.0

Organism: Homo sapiens
Source: Enrichr library LINCS L1000 Chem Pert
Set type: genes differentially expressed after treatment with a drug or compound
Resource: https://clue.io/

Up-regulated or higher (119):
- ABCA1 (ATP binding cassette subfamily A member 1)
- ACO2 (aconitase 2)
- ACTG1 (actin gamma 1)
- ADCYAP1 (adenylate cyclase activating polypeptide 1)
- ADH5 (alcohol dehydrogenase 5 (class III), chi polypeptide)
- ADRA2A (adrenoceptor alpha 2A)
- AKAP8L (A-kinase anchoring protein 8 like)
- AKIRIN2-AS1
- AKR1A1 (aldo-keto reductase family 1 member A1)
- AKR1B1 (aldo-keto reductase family 1 member B)
- AMDHD2 (amidohydrolase domain containing 2)
- AP1M2 (adaptor related protein complex 1 subunit mu 2)
- APOBEC3A (apolipoprotein B mRNA editing enzyme catalytic subunit 3A)
- APOBEC3B (apolipoprotein B mRNA editing enzyme catalytic subunit 3B)
- APOE (apolipoprotein E)
- ARHGAP33 (Rho GTPase activating protein 33)
- ARHGAP35 (Rho GTPase activating protein 35)
- ARRB2 (arrestin beta 2)
- ARSD (arylsulfatase D)
- ATP1A1 (ATPase Na+/K+ transporting subunit alpha 1)
- AURKA (aurora kinase A)
- BAP1 (BRCA1 associated deubiquitinase 1)
- BNC2 (basonuclin zinc finger protein 2)
- BTD (biotinidase)
- C11orf71 (chromosome 11 open reading frame 71)
- C2orf72 (chromosome 2 open reading frame 72)
- C5 (complement C5)
- C6orf62 (chromosome 6 open reading frame 62)
- CACTIN (cactin, spliceosome C complex subunit)
- CALM3 (calmodulin 3)
- CCDC59 (coiled-coil domain containing 59)
- CCHCR1 (coiled-coil alpha-helical rod protein 1)
- CCL25 (C-C motif chemokine ligand 25)
- CCND1 (cyclin D1)
- CD44 (CD44 molecule (IN blood group))
- CD80 (CD80 molecule)
- CDC40 (cell division cycle 40)
- CEP104 (centrosomal protein 104)
- CEP85 (centrosomal protein 85)
- CFH (complement factor H)
- CILP (cartilage intermediate layer protein)
- CMAS (cytidine monophosphate N-acetylneuraminic acid synthetase)
- COPZ2 (coat protein complex I subunit zeta 2)
- CORO1A (coronin 1A)
- CYP1A2 (cytochrome P450 family 1 subfamily A member 2)
- DENND2D (DENN domain containing 2D)
- DICER1 (dicer 1, ribonuclease III)
- DPM2 (dolichyl-phosphate mannosyltransferase subunit 2, regulatory)
- DRD1 (dopamine receptor D1)
- DYNC1LI1 (dynein cytoplasmic 1 light intermediate chain 1)
- DYRK2 (dual specificity tyrosine phosphorylation regulated kinase 2)
- DYSF (dysferlin)
- ELF5 (E74 like ETS transcription factor 5)
- EN1 (engrailed homeobox 1)
- EPS8 (EGFR pathway substrate 8, signaling adaptor)
- ESR1 (estrogen receptor 1)
- EVL (Enah/Vasp-like)
- FBXO24 (F-box protein 24)
- FN1 (fibronectin 1)
- H2BC8 (H2B clustered histone 8)
- HDC (histidine decarboxylase)
- HEBP1 (heme binding protein 1)
- HEMK1 (HemK methyltransferase 1, mitochondrial release factors N(5)-glutamine)
- HLF (HLF transcription factor, PAR bZIP family member)
- HLTF (helicase like transcription factor)
- HNRNPAB (heterogeneous nuclear ribonucleoprotein A/B)
- HOMER2 (homer scaffold protein 2)
- HSP90B1 (heat shock protein 90 beta family member 1)
- HSPH1 (heat shock protein family H (Hsp110) member 1)
- INO80B (INO80 complex subunit B)
- INVS (inversin)
- ISOC1 (isochorismatase domain containing 1)
- ITGA10 (integrin subunit alpha 10)
- ITGB3 (integrin subunit beta 3)
- KBTBD2 (kelch repeat and BTB domain containing 2)
- KCND3 (potassium voltage-gated channel subfamily D member 3)
- KDM4C (lysine demethylase 4C)
- KIF5C (kinesin family member 5C)
- LOC100170939
- LRRC14 (leucine rich repeat containing 14)
- LYRM1 (LYR motif containing 1)
- MBNL1 (muscleblind like splicing regulator 1)
- METTL4 (methyltransferase 4, N6-adenosine)
- MLNR (motilin receptor)
- MYO1F (myosin IF)
- NPBWR2 (neuropeptides B and W receptor 2)
- NPHP4 (nephrocystin 4)
- NR0B1 (nuclear receptor subfamily 0 group B member 1)
- NR0B2 (nuclear receptor subfamily 0 group B member 2)
- NREP (neuronal regeneration related protein)
- PHGDH (phosphoglycerate dehydrogenase)
- PKP3 (plakophilin 3)
- PNMA2 (PNMA family member 2)
- POLR1HASP (POLR1H antisense, pseudogene)
- PRCP (prolylcarboxypeptidase)
- PSMA2 (proteasome 20S subunit alpha 2)
- PTK2B (protein tyrosine kinase 2 beta)
- RBFOX1 (RNA binding fox-1 homolog 1)
- RNF34 (ring finger protein 34)
- RPAP1 (RNA polymerase II associated protein 1)
- SH3BP5 (SH3 domain binding protein 5)
- SIGLEC8 (sialic acid binding Ig like lectin 8)
- SPICE1 (spindle and centriole associated protein 1)
- TAF1A (TATA-box binding protein associated factor, RNA polymerase I subunit A)
- TDRD3 (tudor domain containing 3)
- TERF2IP (TERF2 interacting protein)
- THRA (thyroid hormone receptor alpha)
- TMEM97 (transmembrane protein 97)
- TRIM13 (tripartite motif containing 13)
- UBE2C (ubiquitin conjugating enzyme E2 C)
- UBQLN2 (ubiquilin 2)
- XPNPEP2 (X-prolyl aminopeptidase 2)
- ZNF586 (zinc finger protein 586)
- ZNF839 (zinc finger protein 839)
- ZNF84 (zinc finger protein 84)
- ZNHIT1 (zinc finger HIT-type containing 1)
- ZNRF4 (zinc and ring finger 4)
- ZP2 (zona pellucida glycoprotein 2)
- ZRSR2 (zinc finger CCCH-type, RNA binding motif and serine/arginine rich 2)

Down-regulated or lower (45):
ABCF1, ACOX1, ADO, AKR1C1, APOA1, ARL3, ASMT, ATF4, ATP6V1E1, BAD, BMP1, CAPRIN1, CCDC85B, CDC25B, COPB2, CRB1, CRYZ, CTRB2, CTSD, CYP2A6, DDX6, DDX60, DHRS2, DLEC1, DLGAP2,
DNAJC4, EGFR, EYA2, FKBP4, GATA1, GFPT1, GPD2, H2BC8, HESX1, HOXD10, IGFBP1, LSR, NPM1, PIN1, PPP4C, RFX5, SCAND1, SPATA6, TLR4, WASHC3
